Organism: Homo sapiens
Source: Enrichr library LINCS L1000 Chem Pert
Set type: genes differentially expressed after treatment with a drug or compound
Resource: https://clue.io/

Up-regulated or higher (81):
GADD45B CYP1B1 H1-2 TMOD1 SERPINF1 ISG15 SLC39A6 LGALS1 NPDC1 ADIRF ARG2 RPS4Y1 IFI6 NME4 TFF3 SAMD4A TSPAN8 FABP4 TPGS2 NEFH PODXL QDPR MXRA5 LAPTM4B TAF10
BAG6 MYBPC1 ACTA1 BEX1 MLF1 LGALS3 ATP5PD MAF S100P MYH2 SPARCL1 OSBPL1A GSN EFEMP1 DSP H2BC12 GPM6A SORD TFF1 THBS4 FLNA RGCC DCXR NGRN SSR4
ASCL1 PAM GATA3 ME1 H2BC5 LYPLA1 SELENOP TNNT1 EFNB2 IGFBP5 GJA1 DEFB1 HLA-DQA1 ACTC1 COX7A1 MGP NUPR1 SLN ENO1 SH3BGR F3 KIF5C MAOA C3 SYNM
LSM5 CD99 SELENOW TNNC1 COL3A1 TPD52

Down-regulated or lower (72):
ADM, ADRB2, AKAP12, ALDH1A1, AMIGO2, AURKA, CAMK2N1, CCNF, CD200, CDK17, CDKN1A, CHD9, DDIT4, DENND1B, DNAJB1, DUSP1, DUSP5, EED, EGR1, EIF5, EPHA3, FAS, FEM1B, FOXO3, GDF15,
GTPBP8, HLA-DQA1, HPGD, HSPH1, IER2, IL1B, INTS6, ISOC1, JADE2, KDM7A, KMT5B, LCN2, MAN2A1, MAT2A, MED13, NET1, NFIL3, PDGFA, PHLDA1, PLK2, PNN, PPBP, RAB11FIP2, RAP2B, RGS1,
RGS13, RGS2, RYBP, S100A12, S100A8, SERPINA1, SERPINE1, SERTAD2, SGK1, SLC35D1, SLC38A1, SNX11, SOCS1, TBP, TGM2, TIGAR, TP53BP2, TXLNA, TXNRD1, USP6NL, ZHX2, ZNF451

Gene list: LJP006 MCF10A 3H-A443654-1.11
